# Hes1 KO mouse GSE52106 sample 2518

Organism: Mus musculus
Source: Enrichr library Gene Perturbations from GEO
Set type: genes differentially expressed after knockdown, knockout, mutation or overexpression of the named gene
Resource: http://www.ncbi.nlm.nih.gov/geo/

Up-regulated or higher (291):
Acaa1b, Acot13, Acox1, Agmat, Agt, Agxt, Aldh4a1, Anapc13, Ang, Ang2, Ang4, Ang3, Apoa2, Apob, Apoc1, Apoc2, Apoc4, Apom, Por, Asgr2, Aspg, Ass1, Tat, Atf5, Atp5f1c,
Atp5f1e, Atp5mc1, Atp5mc2, Atp5me, Atp5mf, Atp5mg, Atp5mk, Atp5pd, Atp5pf, Atp5po, AW112010, Azgp1, BC048507, BC089597, Bdh1, Bhmt, Bphl, Bst2, C2, Ccs, Cd302, Cd5l, Ces1c, Ces1d, Ces1e,
Ces3b, Chchd10, Chchd2, Cisd1, Clu, Cmtm8, Col18a1, Cox4i1, Cox5b, Cox6a1, Cox6c, Cox7b, Cox8a, Crip2, Crot, Cryz, Csrp2, Cth, Ctsb, Ctsc, Ctsh, Ctsl, Cxcl12, Cyb5a, Cyp2b13,
Cyp2b9, Cyp2c70, Cyp2e1, Cyp3a11, Cyp3a13, Cyp3a41a, Cyp4a10, Cyp4a14, Cyp4a31, Dbi, Ddt, Dhrs7, Dnajc12, Dusp6, Ebp, Echdc3, Echs1, Egr1, Ehhadh, Elovl1, Elovl5, Etfa, F12, Fads2, Fau,
Fbp1, Fetub, Fgb, Fgl1, Fh1, Fmc1, Fth1, Ftl1, G6pc1, Gabarapl1, Gamt, Gas6, Gcat, Gcgr, Gchfr, Gjb2, Gnmt, Got1, Gsta3, Gstk1, Gstm1, Gstm3, Gsto1, H2-Q10, H2-T23,
H2az2, H3c4, Hal, Hamp, Hamp2, Hba-a1, Hba-a2, Hbb-bt, Hebp1, Hgfac, Hmgcl, Hmgcs1, Hmox1, Hp, Hpd, Hpx, Hsd11b1, Hspa5, Hspe1, Hyi, Id2, Igfbp1, Igfbp2, Inhca, Inmt,
Isyna1, Itih3, Junb, Khk, Kng1, Krt18, Krt8, Lamtor2, Lars2, Litaf, Lyz2, Gckr, Marco, Mat1a, Mbl2, Mgst1, Mif, Mpc1, Mpc2, Mrpl14, Mrpl23, Msmo1, mt-Co2, Mt1, Mt2,
Mthfs, Nadk, Nat8f1, Ndufa1, Ndufa13, Ndufa2, Ndufa5, Ndufa7, Ndufb10, Ndufb4, Ndufb8, Ndufs7, Nnmt, Hrg, Orm2, Osgin1, Pah, Paics, Paqr9, Parp16, Pcbd1, Pck1, Pdia5, Phlda1, Pigr,
Pigt, Plin2, Plpp3, Pmvk, Pomp, Prdx2, Proc, Prxl2a, Psen2, Psmb10, Psme1, Pxdc1, Pxmp2, Rarres2, Rbp1, Rdh16, Rgn, Rnase4, Rnf125, Rp9, Rpl10, Rpl12, Rpl13a, Rpl18, Rpl18a,
Rpl22, Rpl23, Rpl26, Rpl36, Rpl37a, Rpl38, Rpl5, Rplp2, Rps16, Rps18, Rps2, Rps26, Rps27, Rps27l, Rps28, Rps29, Saa1, Saa2, Saa3, Sardh, Sc5d, Scd1, Scpep1, Sdhd, Serpina6,
Serpina7, Serpinf2, Serping1, Shisa5, Slc16a11, Slc22a1, Slc22a7, Slc25a10, Slc25a47, Slc25a5, Slc27a5, Slc38a3, Slc38a4, Slc4a7, Slc6a12, Smdt1, Smlr1, Acat2, Spp2, Sqor, Sqstm1, Sult1a1, Suox, Tm7sf2, Tmem205,
Tmem53, Tpmt, Tpt1, Trp53inp1, Tspan4, Ttr, Uba52, Ugt1a6b, Uox, Uqcc3, Uqcr10, Uqcr11, Urah, Vps28, Wfdc21, Zfp36l1

Down-regulated or lower (309):
4833439L19Rik, A430005L14Rik, Aadac, Aadat, Abcb11, Abcg2, Abcg5, Acaa2, Acadm, Acadvl, Acbd4, Acox2, Acsl1, Acy3, Adh1, Adipor2, Adk, Ahcy, AI182371, Akr1a1, Akr1c13, Akr1c14, Akr1c19, Akr1c20, Akr1c6,
Akr7a5, Alas1, Aldh1a1, Aldh1a7, Aldh8a1, Ambp, Amy1, Angptl3, Angptl4, Anpep, Aox1, Aox3, Apcs, Apoa1, Apoc3, Apoh, Apol9b, Arg1, Asl, Bccip, Bcl6, Bkgd, Bnip3, C1ra, C3,
C4b, C4bp, C6, C8a, C8b, C8g, Ca3, Cat, Cct5, Cd81, Cebpa, Cfb, Cfhr2, Cfi, Chp1, Cluh, Cox17, Cox5a, Cp, Creb3l3, Csad, Scp2, Ctsz, Cyb5b, Cyp1a2,
Cyp26a1, Cyp2a12, Cyp2a22, Cyp2a4, Cyp2c29, Cyp2c40, Cyp2d10, Cyp2d12, Cyp2d26, Cyp2d9, Cyp2f2, Cyp4a12a, Cyp4f14, Cyp4v3, Cyp7b1, Dazap2, Dbp, Dcaf11, Dgat2, Dhcr24, Dnaja1, Ece1, Eef1a1, Eef2, Efhd2,
Egfr, Eif3h, Eif3l, Epb41l4b, Ephx1, Ephx2, Erp29, Errfi1, F11, Fabp1, Fam25a, Fam47e, Fasn, Fbl, Fbxo31, Fdps, Fmo5, Gc, Glo1, Glud1, Glul, Gm6548, Got2, Gpd1, Gpld1,
Gpx4, Grn, Gstp1, Gulo, Gys2, H2-D1, H2-K1, H2-Q5, H2bc1, H2bc12, H2bc14, H2bc26, H2bc4, H6pd, Hacd3, Hao1, Hc, Herpud1, Hes6, Hnrnpab, Hnrnpm, Hopx, Hprt1, Hs6st1, Hsd17b10,
Hsd17b13, Hsd17b4, Hsd3b4, Hsd3b5, Hsd3b7, Hsp90aa1, Hsp90ab1, Hspa8, Hspb8, Hsph1, Ifi27, Iigp1, Il1r1, Inhbe, Iscu, Itih1, Itih4, Keg1, Klf2, Klkb1, Ldha, Lims2, Lonp2, Lrg1, Lrrc58,
Ltbr, Ltf, Lypla2, Man2a1, Map1lc3b, Gck, Mapk14, Marchf8, Mcm10, Mdh2, Mgrn1, Mid1ip1, Mif4gd, Mknk2, Moxd1, Mrpl20, Mtarc1, Mtss1, Mug1, Mug2, Mup3, Mup4, Mup5, Mup6, Nat8,
Ndfip1, Nfkbia, Ngp, Nme2, Nomo1, Nr2f6, Nrn1, Nudt7, Oat, Oplah, P4hb, Pafah2, Pcbp1, Pcmtd1, Pcyt2, Pdia6, Pecr, Perp, Pex11a, Pgam1, Pgk1, Pgm2, Phyh, Plg, Pnpla7,
Rbp4, Ppib, Ppp1ca, Ptprz1, Pygl, Rab5if, Ran, Rdh7, Rnf149, Rpl3, Rpl8, Rpn1, Rpn2, Rps11, Rps27a, Rrbp1, Rsrp1, Rxra, S100a8, Saa4, Sdr42e1, Sec14l4, Sec61g, Selenbp1, Selenbp2,
Selenok, Selenop, Sephs2, Serf2, Serpina1d, Serpina1e, Serpina3c, Serpina3j, Serpina3k, Serpina3m, Serpina3n, Serpind1, Sil1, Slc10a1, Mup1, Slc35e3, Slc37a4, Slc39a4, Slc39a7, Slc46a3, Slc6a13, Slc6a9, Slco1a1, Slco2b1, Snap47,
Sord, Srd5a1, Srebf1, Stard10, Sult2a8, Taldo1, Tdo2, Tedc2, Tfr2, Thrsp, Timm8a1, Tlr9, Tmem50a, Tmprss6, Trp53inp2, Ttc39c, Tuba1c, Tysnd1, Ubb, Ubc, Ubxn1, Ugdh, Ugt2a3, Ugt2b1, Ugt2b34,
Ugt2b35, Ugt2b37, Ugt2b38, Ugt2b5, Upb1, Uroc1, Vcp, Vtn, Xbp1

Study: GSE52106
